CP-319743-7486
Homo sapiens, Harmonizome dataset CMAP Signatures of Differentially Expressed Genes for Small Molecules

Set type: small molecule perturbation
Association: gene-small molecule associations by differential expression of gene following small molecule perturbation
Measurement: gene expression by microarray

Increased expression (99):
- CASP8 (caspase 8)
- ARHGEF2 (Rho/Rac guanine nucleotide exchange factor 2)
- KIF21B (kinesin family member 21B)
- ZNF350 (zinc finger protein 350)
- LYL1 (LYL1 basic helix-loop-helix family member)
- PCOTH (prostate and testis expressed opposite C1QTNF9B and MIPEP)
- ABHD14A (abhydrolase domain containing 14A)
- SAP30 (Sin3A associated protein 30)
- PRKAR2A (protein kinase cAMP-dependent type II regulatory subunit alpha)
- WSCD1 (WSC domain sialate O sulfotransferase 1)
- CACNB1 (calcium voltage-gated channel auxiliary subunit beta 1)
- HP1BP3 (heterochromatin protein 1 binding protein 3)
- MCL1 (MCL1 apoptosis regulator, BCL2 family member)
- LCT (lactase)
- HUWE1 (HECT, UBA and WWE domain containing E3 ubiquitin protein ligase 1)
- HBP1 (HMG-box transcription factor 1)
- RRN3P1 (RRN3 pseudogene 1)
- MEF2D (myocyte enhancer factor 2D)
- PTP4A3 (protein tyrosine phosphatase 4A3)
- PCSK6 (proprotein convertase subtilisin/kexin type 6)
- PPP2CB (protein phosphatase 2 catalytic subunit beta)
- AHI1 (Abelson helper integration site 1)
- APOLD1 (apolipoprotein L domain containing 1)
- ATP2A3 (ATPase sarcoplasmic/endoplasmic reticulum Ca2+ transporting 3)
- GADD45G (growth arrest and DNA damage inducible gamma)
- DNAAF1 (dynein axonemal assembly factor 1)
- RASAL1 (RAS protein activator like 1)
- USP27X (ubiquitin specific peptidase 27 X-linked)
- FLOT1 (flotillin 1)
- CAMK2B (calcium/calmodulin dependent protein kinase II beta)
- PKP2 (plakophilin 2)
- PDE3B (phosphodiesterase 3B)
- REM1 (RRAD and GEM like GTPase 1)
- INPP4A (inositol polyphosphate-4-phosphatase type I A)
- ESR1 (estrogen receptor 1)
- CLTC (clathrin heavy chain)
- CRYM (crystallin mu)
- MLLT10 (MLLT10 histone lysine methyltransferase DOT1L cofactor)
- KAZALD1 (Kazal type serine peptidase inhibitor domain 1)
- ARNT (aryl hydrocarbon receptor nuclear translocator)
- TMED2 (transmembrane p24 trafficking protein 2)
- SRD5A3 (steroid 5 alpha-reductase 3)
- CYP2A7 (cytochrome P450 family 2 subfamily A member 7)
- HS3ST3A1 (heparan sulfate-glucosamine 3-sulfotransferase 3A1)
- SNX13 (sorting nexin 13)
- SLC9A5 (solute carrier family 9 member A5)
- ZNF783 (zinc finger protein 783)
- GYG2 (glycogenin 2)
- LARP7 (La ribonucleoprotein 7, transcriptional regulator)
- MFGE8 (milk fat globule EGF and factor V/VIII domain containing)
- ADAM7 (ADAM metallopeptidase domain 7)
- MST1 (macrophage stimulating 1)
- EHMT1 (euchromatic histone lysine methyltransferase 1)
- COPA (coat protein complex I subunit alpha)
- GFI1 (growth factor independent 1 transcriptional repressor)
- PILRA (paired immunoglobin like type 2 receptor alpha)
- CARD9 (caspase recruitment domain family member 9)
- NOD2 (nucleotide binding oligomerization domain containing 2)
- TMEM259 (transmembrane protein 259)
- MED25 (mediator complex subunit 25)
- DEF6 (DEF6 guanine nucleotide exchange factor)
- NUDCD3 (NudC domain containing 3)
- ZSCAN31 (zinc finger and SCAN domain containing 31)
- VEGFA (vascular endothelial growth factor A)
- SUSD5 (sushi domain containing 5)
- MMP17 (matrix metallopeptidase 17)
- GLYR1 (glyoxylate reductase 1 homolog)
- GPR143 (G protein-coupled receptor 143)
- SLC67A1-AS (SLC67A1 antisense RNA)
- LHX2 (LIM homeobox 2)
- APOBEC3G (apolipoprotein B mRNA editing enzyme catalytic subunit 3G)
- RNF6 (ring finger protein 6)
- NDUFB7 (NADH:ubiquinone oxidoreductase subunit B7)
- CHRM3 (cholinergic receptor muscarinic 3)
- CLCN6 (Cl-/H+ antiporter 6)
- NPIPB3 (nuclear pore complex interacting protein family member B3)
- STS (steroid sulfatase)
- NR3C1 (nuclear receptor subfamily 3 group C member 1)
- TRIO (trio Rho guanine nucleotide exchange factor)
- TRIM23 (tripartite motif containing 23)
- KMT5A (lysine methyltransferase 5A)
- FNTB (farnesyltransferase, CAAX box, subunit beta)
- NBR2 (neighbor of BRCA1 lncRNA 2)
- AGAP2 (ArfGAP with GTPase domain, ankyrin repeat and PH domain 2)
- OGFR (opioid growth factor receptor)
- RAB40AL (RAB40A like)
- SCRN3 (secernin 3)
- NECAB2 (N-terminal EF-hand calcium binding protein 2)
- MDM2 (MDM2 proto-oncogene)
- MST1L (macrophage stimulating 1 like (pseudogene))
- ECE1 (endothelin converting enzyme 1)
- CRMP1 (collapsin response mediator protein 1)
- GPER1 (G protein-coupled estrogen receptor 1)
- TESMIN (testis expressed metallothionein like protein)
- LTBP4 (latent transforming growth factor beta binding protein 4)
- ARRB1 (arrestin beta 1)
- STMN1 (stathmin 1)
- FEM1B (fem-1 homolog B)
- FLOT2 (flotillin 2)

Decreased expression (97):
ABCC4, ACP3, ADGRB1, ADGRE5, AFAP1, AHNAK2, ARHGEF6, ART1, ASB9, ATAD5, ATAT1, BAG4, BARX2, BCL11B, CACNA2D2, CCDC121, CD48, CERS4, CLBA1, CLCN5, CLGN, CNTFR, CYP26A1, CYP4F2, DAPP1,
DEFA4, DPF1, FLRT3, GJA8, GMEB1, GMPR, GPR157, GRPR, H2AC13, H2BC14, HDAC5, HIVEP3, HOXA3, HROB, HSPA1L, HYI, IFI35, IKZF5, INO80D, JMJD4, JRKL, KIT, LIN7B, LINC03124, LSM14B,
MAK, MAP3K20, MFSD11, MGC2889, MUL1, NIPAL3, NRDE2, ONECUT2, PADI3, PAQR4, PCDHA5, PLCD1, PODNL1, PTDSS2, PTPRCAP, RASIP1, RASSF8, RLN1, RNF122, S100A9, SAYSD1, SEMA4D, SERPINB8, SETD1A, SIRT6,
SLC12A6, SLC22A14, SLC25A21, STXBP5L, SULT1B1, TCTN2, THNSL2, THRAP3, TMCC2, TMEM127, TMPRSS3, TRAIP, UCHL1, UCN, UNC119, ZNF137P, ZNF324, ZNF35, ZNF365, ZNF492, ZNF76, ZNF787
